Co-Opt Classical Mediate Itch GSE90883 1
Mus musculus, Enrichr library RNAseq Automatic GEO Signatures Mouse

Study: GSE90883
Set type: genes differentially expressed between conditions of a GEO RNA-seq study

Up-regulated or higher (250):
2210017I01Rik, Acp3, Adamts4, Aif1, Akr1d1, Aldh1a3, Alox15, Ang2, Ankrd22, Antxrl, Aoah, Aqp3, Areg, Arg1, Arhgap30, Arhgap42, Arid5a, Arl4d, Arrdc4, Atp13a4, Avpi1, Bak1, BC100530, Bcl2a1b, C1qa,
C3ar1, Casp14, Cbln1, Ccl12, Ccl2, Ccl6, Ccl7, Ccl8, Ccl9, Ccr1, Cd200r3, Cd209d, Cd209e, Cd24a, Cd53, Cd84, Cdhr1, Cdk1, Cdk6, Cemip, Chi3l1, Chil4, Clec10a, Clec4a3, Clec4n,
Clec5a, Clec7a, Cnfn, Cpxm1, Crem, Crot, Csf2rb, Csf2rb2, Csta1, Csta3, Ctla2a, Ctsc, Ctss, Cxcl10, Cxcl16, Cxcl9, Cxcr2, Cyp24a1, Defb14, Dusp5, E2f7, Egln3, Entpd7, Epgn, Epn3,
F7, Fabp5, Fam162a, Fcgr2b, Flg, Fhl2, Fscn1, Fxyd4, Gadl1, Galnt6, Gapt, Gimap7, Gjb2, Gjb6, Glrx, Gm13461, Gm5733, Gm7463, Gna15, Gpr15lg, Gprc5a, Gsdmc, Gsdmc2, Gsdmc3, Gsta4,
Gzmb, H1f8, H2bc4, Has3, Havcr2, Hbegf, Hdc, Icos, Ifitm1, Ifngr2, Il18rap, Il19, Il1a, IL1F9, Il4ra, Il6, Irf1, Irf8, Isg15, Itpk1, Junb, Rbp2, Klk12, Klk13, Klk6,
Klk7, Klk8, Klk9, Krt1, Krt16, Krt36, Krt6a, Krt6b, Krt75, Krt84, Kyat1, Lair1, Lce3a, Lce3c, Lce3d, Lce3e, Lce3f, Lilrb4a, Lilrb4b, Lipg, Lrat, Mcpt8, Mctp2, Mmp8, Mrc1,
Ms4a4a, Ms4a6b, Ms4a6c, Ms4a6d, Ms4a7, Msr1, Mxd1, Nherf1, Nrg1, Oas1a, Oas2, Panx1, Parp14, Pbp2, Pdcd1lg2, Pgam1, Plac8, Pmaip1, Pmepa1, Prss27, Prss53, Psmb8, Ptges, Ptgs2, Ptprz1,
Rab44, Rbp1, Dsc1, Reg3g, Rgs1, Rhoh, Rnasel, Rnf152, Rnf19b, Rpl10-ps6, Rplp0-ps1, Rptn, Samhd1, Scimp, Tdh, Sell, Sema4d, Serinc2, Serpina9, Sfn, Sgo1, Sirpb1c, Slc25a48, Slc2a1, Slc34a2,
Slc37a2, Slc39a4, Slc45a4, Slc5a8, Slc60a2a, Slc7a3, Slfn2, Slpi, Smox, Sprr1a, Sprr1b, Sprr2a1, Sprr2a2, Sprr2a3, Sprr2d, Sprr2e, Sprr2f, Sprr2g, Sprr2h, Sprr2i, Sprr2k, Srgn, Stac2, Stfa1, Stfa2,
Stfa3, Sting1, Stom, Ston2, Stx11, Sult2b1, Tagln2, Tarm1, Teddm3, Tes, Timm8a1, Timp1, Tlr13, Tmem125, Tmem40, Tnfrsf9, Trbc2, Tslp, Tubb3, Uchl3, Uox, Vstm5, Xlr4b, Zbp1, Zdhhc13

Down-regulated or lower (250):
Bbox1 Reck Map9 Susd5 Hsd17b14 Dixdc1 Tet1 Sox5 Tmem229a Cyp2b19 Spock2 Trim2 Akap12 Bicc1 Nkd2 Ago4 Atp2b4 Cldn23 Slc6a19 Abhd12b Adh6a Ptpn14 Tnnt2 Sorbs3 Krt32
Cc2d2a Scgb1a1 Pak3 Sh3gl2 Pls1 Abtb2 Extl1 Cnmd Col4a6 Ankrd29 Phf24 Gstm1 Kank1 Stard13 Clstn1 Kcna2 Ano9 Ecm2 Skint4 Shisa2 Slurp1 Phactr1 A2m Krabd3 Zfp521
Stim1 Micu1 Foxo1 Krt15 Mpz Aldh3a1 Acan Aff3 Cyp2b23 Clxn Flg2 Smoc2 Arvcf Slurp2 Fmod Phyhip Ptpn21 Slc2a12 Nhsl1 Srcin1 Ndp Dpysl4 Cd59a Skint5 Mtss2
Glb1l2 Arhgef28 Wfdc21 Plscr4 Zfp704 Rasgrf1 Pias3 Cttnbp2 Gsta3 Myh10 Ano7 Ncmap Frzb Loxl3 Zfp9 Mycl Pla2g5 Ciart Slc24a3 Depp1 Sesn3 Tsc22d3 Abhd14b Slc46a2 Pik3c2g
Itih6 S100b Bcl7a Cbx7 Mrgprb9-ps Mesp2 Entpd2 Ngfr Caprin2 Fmo2 Pkd1 Il34 Slc43a1 Tef Adcy9 Fmo5 Syne1 Prelp Arhgef26 Npr2 Rgcc Abca3 Pxylp1 Tppp Chad
Krt24 Utrn Adh1 Srebf1 Gan Arhgef10 Aox1 D7Ertd443e Col4a5 Drp2 Ldb2 Per3 Lsamp Tfdp2 Wif1 GM9747 Mrgprb11-ps Atp10b Rab30 Itpkb Ache Frem2 Rorc Aadacl4 Klf9
Mab21l4 Adamtsl3 Lgr6 Guca2a Lce1m Axin2 Tns2 Cachd1 9330159F19Rik Btc Cfap57 Ppp1r13b Agfg2 P2rx2 Gdf5 Pygo1 Kif13a Pthlh Rab11fip4 Cfap96 Abca5 Serpina3h Hlf Ccnd2 Mob3b
Camk2n1 Ltbp4 Fgfr3 Col8a2 Cd82 Dab1 Nr3c2 Nedd4l Frmd6 Daam2 Disp1 Per1 Chrnb4 Dst Cdh4 Cacna1e Sertad4 Penk Kif21a Myoc Susd2 Slc2a5 Pik3r1 Sec31b Edn1
Ell3 Cdkn1c Mcf2l Slc22a4 Akap17b Adamts14 Rec8 Adgrg2 Gng4 Serpinb7 Pcolce2 Chst3 Paqr5 Ahnak2 Upk3b Cpxm2 Boc Ctsf Ntrk3 Cry2 Mt4 Tgfb2 Nr1d1 Cyfip2 Acsbg1
Tmem35a Adgra3 Zfhx4 Kcna1 Flrt1 Calm5 Rspo3 Cyp2j6 Loxl4 Nectin3 Cilp Mrgprb3 Gpld1 Acot12 Cobl Rab6b Srgap2 Meltf Cpeb1 Plce1 Sspn Chst12 Osbpl6 Wnk4 Fign
